Organism: Mus musculus
Source: Enrichr library RNAseq Automatic GEO Signatures Mouse
Set type: genes differentially expressed between conditions of a GEO RNA-seq study

Up-regulated or higher (250):
Abhd16a, Acsl3, Actr3b, Adcy9, Adi1, Aen, Alpk2, Amd1, Amd2, Ankrd6, Ankrd9, Arrdc2, Asb10, Asb2, Asb4, Atmin, Atp2b3, Atp8a1, Aurka, Barx2, BC048679, Bdh1, Ca11, Cacna2d4, Cacng7,
Camsap1, Camta2, Cap2, Cars1, Ccdc85c, Ccdc86, Ccnk, Cd24a, Cdh15, Cdh4, Cdk19, Celsr2, Chac1, Chordc1, Cimap1d, Cipc, Clip1, Cnksr1, Cpeb1, Crim1, Cyb5d2, Cyp27a1, D430041D05Rik, Dagla, Det1,
Dglucy, Dnajb12, Dnajb2, Dnajc28, Dop1b, Dpp9, Dusp26, Dusp8, Dym, Dync2i1, E2f3, Eepd1, Efcab6, Egf, Ell2, Entpd4b, Epb41l4b, Exoc4, Exoc7, Extl1, Eya4, Fbxl4, Fbxo40, Fgd4, Fgfbp1,
Fhl3, Fhod3, Filip1, G6pc3, Gaa, Gadd45g, Gdap1, Gfer, Golm1, Golph3, Gpatch4, Gpcpd1, H2bc6, H3c14, H3c15, H4c9, Herpud1, Hipk2, Hoxa13, Hoxd10, Hs3st5, Hsd17b7, Hspa1l, Hspb8, Hsph1,
Htra4, Inpp5j, Ipo4, Itpr1, Jmy, Kcnab1, Kcnf1, Kif21a, Kif3c, Klhl30, Kmt5a, Kpna3, Kpna4, Larp1, Lgalsl, Limd1, Lmtk2, Lonp2, Lonrf1, Lrrc14b, Lrrc2, Map2k6, Gck, Mapkapk3, Mapre3,
Mapt, Mib1, Mical2, Mllt11, Morn4, Mss51, Mstn, Musk, Mybpc2, Myh13, Myh14, Myo5c, Naa25, Nek6, Neto2, Neurl1a, Nhlrc1, Nkain1, Nos1, Npc1, Nt5dc3, Ociad2, Odc1, Ogfod1, Optn,
Osbpl6, Ostn, Otub2, Otud3, Padi2, Parm1, Pbxip1, Pde4d, Per1, Pfkfb4, Pgcka1, Phf7, Pla2g6, Pla2g7, Pnpla8, Ppp1r1a, Ppp1r3c, Prkca, Prob1, Pstpip2, R3hdm1, Rad23b, Rasd2, Rhobtb2, Rnf144b,
Rnf150, Rora, RP23-389K5.5, Rprd1a, Rrp12, Sec24a, Serac1, Serinc2, Sgk1, Slc12a2, Slc15a5, Slc16a3, Slc1a1, Slc25a25, Slc2a3, Slc30a2, Slc38a2, Slc38a4, Slc41a3, Slc4a10, Slc4a4, Smox, Sms, Sms-ps, Snx19,
Sorbs2, Sorbs3, Sorl1, Spns2, Sqstm1, St8sia5, Stab2, Styx-ps, Suox, Syt3, Syt9, Tbc1d1, Tbc1d16, Tceal5, Tdrkh, Tdrp, Polk, Tfcp2l1, Tfeb, Tmcc1, Tmem150a, Tmem170b, Tmem268, Tob2, Trim54,
Tsc22d2, Tsc22d3, Tsr1, Ttll7, Ubl7, Ubqln4, Ulk1, Unc45b, Unc5a, Ush1c, Usp13, Vldlr, Vwa7, Wfikkn2, Wnk3, Xpr1, Zbed4, Zbtb17, Zbtb38, Zfp180, Zfp358, Zfp367, Zfp652, Zranb3, Zswim9

Down-regulated or lower (250):
A530016L24Rik, Abracl, Acaca, Acly, Acp5, Acsl5, Adam19, Adcyap1r1, Adipoq, Agpat2, Ahnak2, Aldh1a7, Angpt2, Ankef1, Ankrd50, Anxa8, Aoc3, Apobec1, Apoe, Arhgap32, Arl11, Armh4, Arpc1b, Asah1, Asap2,
Atp8b1, B3galt2, BC067074, Bcl2a1b, Blvrb, Bok, Ca5b, Camkk2, Capg, Carhsp1, Ccdc80, Ccdc88a, Ccn5, Cd300ld, Cd33, Cd40, Cd53, Cd68, Cd93, Cdkn2a, Cdo1, Cebpa, Cerk, Cfb, Chst1,
Cibar1, Cidec, Ckb, Cldn15, Cldn5, Clec4d, Clec4n, Clip2, Cma1, Col28a1, Coro1a, Coro1b, Cox6a1, Cpq, Crip1, Csprs, Cstb, Ctps2, Ctss, Cxcr4, Cyba, Cygb, Cyp2f2, Cyp4v3, Cyth4,
Dapk1, Dclk1, Dio2, Dipk2a, Dock11, Dpt, Dram1, Eid1, Elovl6, Emp3, Enpp6, Epb41l1, Evl, Fasn, Ffar2, Fgfrl1, G0s2, G6pdx, Gale, Gas2l1, Gem, Glb1l2, Gm2a, Gm3636, Gpr137b,
Gpx8, Hacd2, Hebp1, Heph, Heyl, Hmcn2, Hp, Hpgds, Hsd17b12, Dap, Idh1, Ifi27l2a, Ighg2b, Ighv1-72, Igkc, Igkv1-117, Jchain, Kbtbd11, Kctd12b, Kctd17, Mpp1, Klb, Klhdc7a, Lcp2, Lgals12,
Lrrc32, Map3k1, Map3k9, Mcam, Mcoln2, Mcpt4, Mdfi, Mdfic, Mfng, Mmd, Mmp19, Mpeg1, Mtmr11, Mup10, Nat8l, Nnmt, Npc2, Nrn1, Nupr1, Olfml1, Orm1, P2rx4, P2ry12, Pam, Pcdh12,
Pcdh7, Pck1, Pde3b, Peg3, Pgd, Phgdh, Plat, Plek, Plekho2, Plin1, Plk2, Pnpla3, Podn, Rbp4, Ppm1m, Prdx4, Prkar2b, Pros1, Prune2, Psat1, Ptges, Ptma, Ptprc, Ptprd, Pxdn,
Pygb, Pygl, Rab32, Rab34, Rab3d, Rab3il1, Ralb, Ralgds, Rap1gap2, Rap2a, Rap2b, Rarres2, Rasl12, Rbm47, Retn, Rgs19, Rgs2, Rpl27-ps3, S100a4, S100a6, Scd1, Scn7a, Serp1, Serpina3c, Sgpl1,
Sh3bgrl, Slc11a1, Slc16a7, Slc1a5, Slc25a1, Slc25a10, Slc38a1, Slc6a7, Slc7a10, Sln, Smoc1, Sncg, Socs3, Sowahc, Sox4, Spg21, Spi1, Srd5a3, Sucnr1, Tacc1, Tcaf1, Tceal8, Tenm4, Tgfbi, Tkt,
Tmc6, Tmem179, Tmem45b, Tmsb10, Tnfrsf1b, Tnnc1, Tnni1, Lcp1, Trarg1, Trf, Trp53i11, Tspan12, Tspan32, Tspo, Ttc9, Tuba1b, Tusc3, Ugdh, Ugt1a6b, Unc5b, Vsir, Wfdc21, Zdhhc20, Zfp36l2, Zfp385a

Set: Phosphate Exercise Intolerance Impairs GSE120958 1
Study: GSE120958
